LPXN
Homo sapiens, Harmonizome dataset LINCS L1000 CMAP CRISPR Knockout Consensus Signatures

leupaxin. The product encoded by this gene is preferentially expressed in hematopoietic cells and belongs to the paxillin protein family. Similar to other members of this focal-adhesion-associated adaptor-protein family, it has four leucine-rich LD-motifs in the N-terminus and four LIM domains in the C-terminus. It may function in cell type-specific signaling by associating with PYK2, a member of focal adhesion kinase family. As a substrate for a tyrosine kinase in lymphoid cells, this protein may also function in, and be regulated by, tyrosine kinase activity. Alternative splicing results in multiple transcript variants encoding distinct isoforms.[provided by RefSeq, Jan 2009] (NCBI Entrez Gene Database, 9404)

Link: https://ncbi.nlm.nih.gov/gene/9404
Set type: gene perturbation
Association: gene-gene associations by differential expression of gene A following perturbation of gene B
Measurement: gene expression by L1000 assay

Increased expression (249):
MAP7, DSP, ASPN, KRT7, COMP, GNAS, COL10A1, SNAI2, TIMP3, THBS1, LRRC15, CXCL9, CXCL13, SFRP4, CEL, AMIGO2, MMP11, COL11A1, CCNA2, MICAL2, MFAP5, COG7, TNS3, PERP, CTSK,
KRT14, PMP22, JCHAIN, MMP1, AMDHD2, DNAJA3, SLC38A1, CLEC3B, GNA11, PRKCZ, INHBA, PLXNC1, ZNF91, RPS4Y1, STK26, GADD45A, GREM1, PALLD, PLAU, CXCL10, EPCAM, GPNMB, TSPAN4, SPINK2, MIR22HG,
REXO2, KRT8, MXRA7, KRT17, TOX3, PEG10, CCN2, TAX1BP3, PHLDA2, EXOSC4, GJA1, MBL2, SKIC2, DCN, PDGFRA, LDOC1, HMOX1, GUCY1A1, AEBP1, PLAAT3, GPX1, FTH1, LRPAP1, SPHK1, PRSS8,
RHOD, SLC20A1, TIMM13, THBS2, TNFRSF12A, CTSA, PXDC1, PHACTR2, NVL, PDGFC, EDNRA, MGAT4B, ISLR, SOWAHC, RIN2, TAGLN, SDC4, CPM, NUAK1, CHIC2, CXCL11, VCAM1, MCOLN1, GFUS, BAD,
ACP5, DYNLL1, IL18, CALD1, PCK1, KLF5, LMNA, CCL19, POLR2D, PPP1R14B, PDPK1, H1-2, AKAP9, FN1, AKR1B1, ADAMDEC1, CD52, ECM1, EHF, SDC1, FKBP11, ADH1B, ACTN1, HTRA1, LUM,
LIMCH1, LOXL1, KCTD5, ARNT2, NXN, TUFT1, CCNG2, PSMF1, SERPINA5, CLDN4, AREG, JAG1, CYP27B1, ALDOA, CDH11, DNAJC12, AZGP1, ODC1, PLK2, CCL5, IDO1, TASOR2, RSAD2, H2BC12, ENPP1,
GLS, DAB2, ZKSCAN1, NOTCH1, ITGBL1, DSE, SEMA3C, C11orf24, THY1, FSTL3, BRD4, MPHOSPH8, NPC1, LAMB1, HSPA6, MAEA, KLF6, OSBPL10, KRT18, ACTN4, SMPDL3A, LRFN4, DUSP7, KIF5B, HSPA1A,
GZMA, TPSAB1, IL6R, SUGCT, ID1, GAA, GZMK, CTSD, EFNB2, FAM114A1, SERPINE1, GRAMD2B, COL16A1, POU2AF1, SIX1, GULP1, SKAP2, TXLNA, KLK5, WASHC4, NPIPB3, HES1, S100A2, MYC, GPX3,
MYO6, VARS1, JMJD6, STK25, RNF6, RAB38, EXT1, PLEC, EPYC, TMEM158, CST6, BANP, TGFB1I1, SMAD7, GAS6, NPY1R, GUK1, CLGN, PDGFRB, ANGPTL2, CTNND1, TGFB1, TSPAN13, MPRIP, GALNT3,
GNG11, ZNHIT1, ZNRD2, CDK2AP1, CHGA, INPP5A, CAVIN1, RPS6KB2, TMEM165, CA2, AP5Z1, ESF1, GALE, OAZ3, FBLN2, CCN5, RGS1, HOPX, ST3GAL1, ID3, NEAT1, ABCG1, GOLGA4, ITGAV

Decreased expression (250):
SSBP2, MAL, NTS, HBB, ATP1A2, LCN2, TFF3, ARID4A, OLFM1, NRN1, TCN1, NIBAN1, XIC, CXCL8, NES, ITM2A, PRUNE2, LRP4, LY6D, COPS7A, SERPINB4, LMNB1, LGALS13, MYBPC1, S100A12,
GAP43, ATP10B, OPHN1, GNAQ, ENO2, FABP7, IKBKE, PKIA, SPRR3, PTPRZ1, SERPINB3, SCD5, PRPF4, NTRK2, VSNL1, PCSK1, ABCG2, PTPRN2, NELL2, KRT13, PI3, GPM6A, DOK5, S100A9, PSAT1,
CXCL5, GYPC, KCNJ16, CXCL1, RCBTB2, PADI2, IGFBP5, ZBTB18, ASCL1, TXNIP, CXCL6, TENM1, DMD, SNAP25, HSDL2, EDNRB, CASP10, KAT7, FABP5, GALNT12, GATM, PDZK1IP1, PTCH1, ANXA1, AKR1B10,
ALDH1A1, DDX11, DUOX2, S100A8, ALOX5, CYP2B6, GAD1, SYT1, KCNJ2, TSPAN7, CSGALNACT1, DIRAS3, SERPINB9, BMP7, RLN1, NRIP3, KLK6, TMEM100, SALL1, CANX, PRKCA, SRGN, KLK13, CEP15, SLC4A4,
NEFH, CHEK2, MAP2K6, SORL1, SMAGP, COL1A2, ARHGDIB, SELL, SLC2A3, LYZ, NLGN4X, PNMA2, PELI2, IGFBP2, TSPAN8, FAR2, GPX2, SALL2, AGA, LEPR, ZIC1, EPHB2, PDE4B, TM6SF1, SORD,
RELN, CALB1, SPRY2, NUCKS1, GRAMD1C, MYO1C, DPYD, NUSAP1, CD1B, CES1, TTN, GINS3, MAOB, CEACAM5, WNT5A, TCTN2, S100B, IGFBP4, DHRS3, DEFB4A, CALML4, NOVA1, TPM3, HS3ST1, SPINK5,
SVIL, CDH3, SYBU, TADA2A, LTA4H, MAP1A, RTN2, ST3GAL6, CHI3L1, SPRR2B, TMPRSS11D, EFEMP1, PCTP, SCGB1A1, YWHAE, ERAP2, TCEAL1, CFI, TRIM68, ERLIN2, GDF15, NFATC3, AMACR, CPOX, FCN1,
HNRNPA1, DSG3, FLOT2, CRABP2, ITGB3, AKAP12, DLK1, LDB3, CSPG5, NOTCH3, TP63, CALCA, KLK11, RARRES1, AK4, LGR5, PGAP1, TPK1, CALML3, TSPO, HNRNPA0, STAC, KLHDC8A, HSD11B1, PELI1,
ALDOC, EEF1A2, SLN, CCL20, NMB, SMPX, ELK4, NREP, HAL, SLC35G2, PLP1, MNDA, CASQ1, NSG1, NECAP1, S100A11, CDKN2C, FBP1, RPRD1A, TRIM9, ATP5PD, ATP5MC2, IFITM1, ELANE, SYNM,
TMEM35A, DES, ADRA2A, DEFA5, POPDC3, CLCA4, GIMAP4, GALC, GNG3, MYOM2, CDH10, COLGALT2, MYOT, MYL2, CEACAM7, ADAM22, EDEM3, GLUL, NRXN3, CLEC5A, BCAT1, KLK10, FRY, WIF1, CSRP3
